BRD-K49865102_PD-0325901_HT29_24_h_1.11_um
Homo sapiens, Harmonizome dataset LINCS L1000 CMAP Signatures of Differentially Expressed Genes for Small Molecules

Set type: small molecule perturbation
Association: gene-small molecule associations by differential expression of gene following small molecule perturbation
Measurement: gene expression by L1000 assay

Increased expression (412):
1060P11.3, AAMDC, ABAT, ABCG1, ACKR3, ACOT13, ACSF2, ADD3, ADH1C, AFF1, AGR2, AIF1, AKR1C3, ALDH1A1, ALDH2, ALDH3B1, ALDH5A1, ALDH7A1, ALDOB, AMACR, ANK3, ANKMY2, ANKRD10, ANPEP, APOD,
AQP1, ARHGEF3, ARHGEF6, ARL6IP5, ARMCX1, ARMCX3, ASAH1, ATP6V0E1, ATP6V1D, ATP9A, BASP1, BAZ2B, BBS1, BCL6, BDH2, BEX1, BIK, BLNK, BLVRB, BNIP3L, BTG1, BTG2, BTN3A2, BZW2, C1RL,
C2CD5, CALCOCO1, CAPG, CASP7, CAT, CBLB, CCDC28A, CCDC92, CCN3, CCNG1, CCNG2, CCPG1, CD14, CD24, CDC50B, CDH1, CDH17, CDK19, CDKN1C, CDKN2C, CEACAM5, CEACAM6, CEBPA, CELF2, CERS6,
CES1, CES2, CFB, CFI, CHI3L1, CHMP2A, CHPT1, CITED2, CLCA1, CLCN3, CLDN3, CLIC5, CMAHP, COL11A1, COMMD3, CP, CREBL2, CRYAB, CTSA, CTSB, CTSS, CXCL13, CYFIP2, CYP4B1, DAB2,
DAPK1, DBT, DDAH2, DDIT4, DDX17, DDX3Y, DDX60, DECR1, DEFB1, DEPTOR, DHX40, DMAC2L, DNAJB2, DUSP1, DUSP10, DUSP22, EAPP, EFNA1, EGFL6, EIF1AY, ELF3, EPB41L4B, ERBB2, ERBB3, ERCC5,
ETNK1, F13A1, FAM117A, FAM13B, FAM171A1, FBN2, FCGBP, FGFR2, FMR1, FOLR1, FOXO3, FOXO4, FTH1, FUCA1, FXYD2, FXYD3, FZD2, GABARAP, GABARAPL1, GABARAPL2, GABRP, GALNT12, GATA6, GATM, GDF15,
GLRX, GLS, GLUL, GOLGA8A, GOLPH3L, GPATCH8, GPR137B, GPX3, GRAMD2B, GRN, GSDMB, GSN, GSTZ1, GULP1, H1-2, H2AC25, H2AC6, H2BC5, HBB, HBP1, HCLS1, HCP5, HDAC6, HECA, HERC1,
HES1, HLA-DQA1, HLA-E, HMOX1, HOOK2, HOXA5, HSD17B11, HSPB1, HTATIP2, IDH1, IDS, IFI27, IFI30, IFI6, IGKV1-5, IGKV4-1, IGL, IGLV2-23, IL1R1, IRS2, ITFG1, ITM2C, KCNMA1, KDM3A, KDM5D,
KLF5, KLHL24, KLHL9, KRT14, KRT20, KRT7, LAMC2, LAMP2, LCN2, LCP2, LGALS3, LGR5, LINC00342, LRIG1, LXN, LY75, MAF, MAFB, MAGED2, MAMLD1, MAN1A1, MAN2A1, MAN2B1, MAOA, MAPK1IP1L,
MARCHF3, MARCHF8, MFAP5, MGST3, MICAL1, MINDY1, MME, MS4A6A, MTSS1, MUC1, MVP, MXI1, MYLIP, MYO6, N4BP2L2, NCF2, NDRG1, NEAT1, NEU1, NIPSNAP1, NLGN4X, NMRK1, NNT, NOSIP, NOTCH2NLA,
NPC2, NRIP1, NUPR1, OLFM4, OPTN, ORAI3, P4HA2, PAN2, PBLD, PBXIP1, PCCA, PCMTD2, PDCD4, PDGFD, PDZK1IP1, PELI2, PHACTR2, PHF20, PHYH, PIK3C2B, PIK3IP1, PIK3R1, PIK3R3, PINK1, PIP5K1B,
PLAGL1, PLAU, PLEKHA5, PLEKHB1, PLPP3, PNRC1, PRAME, PRDX2, PRKCZ, PROM1, PROS1, PRR15L, PRSS8, PRUNE1, PSAP, PSMB8, PSMB9, PXDN, PYCARD, QPCT, QPRT, RAB11FIP1, RAB29, RAB31, RAB9A,
RARRES1, RB1CC1, RBM47, REG1A, REG3A, RETREG1, RFX5, RHOQ, RNASE1, RNASET2, RNF103, RNF11, RNF128, RPS4Y1, RRAGC, RRAGD, RSRP1, SAT1, SCAND1, SCGB1A1, SCNN1A, SCPEP1, SEL1L3, SELENBP1, SELENOP,
SEMA6A, SEPHS2, SERINC5, SERPINA1, SESN1, SGK1, SH3BGRL, SIDT2, SKAP2, SLC15A2, SLC26A2, SLC26A3, SLC34A2, SLC35E2B, SLC3A1, SLC44A4, SLC4A4, SLC67A1, SLPI, SMPDL3A, SNHG32, SNX2, SOX4, SPATA20, SPINK1,
SPINT1, SPP1, SQOR, SQSTM1, SSR4, ST6GALNAC2, STXBP1, SULT1A1, SULT1C2, SYNE2, SYT17, TACSTD2, TAX1BP3, TCFL5, TCN1, TFF1, TFF3, TLR4, TMEM59, TMPRSS2, TMPRSS3, TMT1A, TNFSF10, TNFSF13, TOX,
TOX3, TPP1, TRIM2, TRIM38, TRIM8, TSC22D3, TSPAN1, TSPAN31, TSPYL5, TST, TTC3, TTC39A, TUBA1A, TXNIP, UBL3, UBXN4, UCP2, UROD, VAMP8, VAT1, VIM, VPS13B, VPS13C, VTCN1, VWA5A,
WBP1L, WDR45, WDTC1, WFDC2, WIPI1, YPEL5, ZBTB10, ZKSCAN1, ZNF185, ZNF652, ZNF91, ZSCAN31

Decreased expression (313):
TK1, MRPL3, MAD2L1, NOP56, MCM6, GINS3, PEA15, SLC35F2, DDX21, MYBL2, CDCA4, ASF1B, SLIRP, RGS5, ADISSP, ARHGDIA, VRK1, RRP15, SLC7A1, HJURP, NDC1, NQO1, TIPIN, WT1, DLGAP5,
COL6A1, RANGAP1, WDR43, EIF4E, MRPL12, SLC5A6, C7, ADM, OIP5, PCLAF, SLC7A11, SLC25A32, POLR3G, DUSP6, UPP1, PAICS, CCN1, MSH6, IER3, TAGLN, MKI67, DSCC1, TRIP13, GREB1, IPO5,
GAL, SHC1, FSCN1, SOX9, LOXL1, CAVIN1, HMGB2, TIAM1, IARS1, TFRC, COL5A2, DUSP7, STEAP1, RFC2, EIF4EBP1, HSPD1, GINS2, CSE1L, EMP1, PCNA, FKBP11, COL1A1, EXOSC2, DUSP5, CCR2,
RFC3, HAT1, IFRD2, PUM3, IPO7, TWNK, GUCY1A1, CPE, CENPU, DONSON, SDF2L1, EXO1, TYMS, PNP, SLC7A5, CD320, TPM4, THAP11, ODC1, GRWD1, PRC1, THBS1, MRTO4, CCNF, CILP,
INPP1, UBE2S, MCM3, MYO1B, CIT, LSM5, PSAT1, SFRP1, ANP32E, NR2F1, PTRH2, ANXA1, DNAJC9, CCND1, AMD1, CDC25A, NPM3, PTGS2, UCK2, NELL2, TMPO, SERPINE2, NPM1, CALU, CKS1B,
RANBP1, TGFB1, EIF5A, MCM5, BOP1, NLE1, GARS1, ID4, NCAPG, SMC1A, MCM10, SNRPB, MTHFD2, BGN, RRM2, EXOSC5, CD200, CDK1, BYSL, TMEM158, CXCL9, RPP40, NOP16, PAK1IP1, RIOX2,
COCH, ATG3, EIF1AX, CHEK2, TUBB2A, CAV1, FEN1, XIST, FABP5, SUV39H1, MAP1B, ASNS, SKP2, AURKA, CHAC1, RFC4, EFEMP1, DBF4, FASN, TGFBR2, MCM4, HSPA8, ITGB5, NFIB, SCGB1D2,
DPH2, GJA1, SNRPD1, SEH1L, SHCBP1, CSRP1, SERPINB5, CKAP4, CENPA, KCTD12, MYC, PDSS1, DKC1, SPRY2, GPR37, LMNB2, GINS1, POLE2, NOLC1, TOP2A, ECT2, GCH1, CDC20, GZMB, TMEM97,
CEP55, RRS1, AK4, PLCXD1, PLK1, FST, EIF2S1, POLE3, RRM1, COL15A1, KIF18B, IPO4, DDX10, CALR, MCM7, DSP, DPT, PRMT1, P2RX5, MAK16, POLR1G, HSPH1, CDKN2A, SCGB2A2, CHEK1,
YRDC, SRM, AREG, PRPF4, YKT6, CNTNAP2, BUB1, ID1, NME1, TACC3, CCNB1, YWHAE, SRSF7, HPRT1, FAM216A, PSPH, CDC6, ASPM, DKK1, C1QBP, H2AX, LPAR1, TCL1A, PYCR1, SRSF2,
IL33, MTCL1, PPAT, LTF, SRPX, PFAS, DDX39A, ABCE1, CD52, SYNCRIP, EREG, MCM2, AUTS2, LPL, IGF1, STEAP3, POLD2, CDC45, PAX5, CCNA2, PHLDA1, HSP90AA1, EGR3, ELOVL6, PNO1,
ZWINT, CCDC85B, PHLDA2, PARP2, LEF1, KIF20A, CA12, DTL, CENPN, WDR12, HOPX, CCDC86, RAD51, TFPI2, HSP90AB1, RRP12, PBK, PUS7, BIRC5, UBE2C, ADORA2B, TPX2, CDKN3, CTPS1, TIMP3,
CYCS, CTNNAL1, AGPAT5, EEF1E1, FOSL1, TSR1, ENO1, ATAD2, PPIF, SPC25, FKBP1A, MYBL1, SLC29A1
